Perturbed factor: Dux (DataSet_11_239)
Species: Mus musculus
Database: KnockTF
Method: differential expression after knockdown or knockout of a transcription factor or cofactor; direction is not given

Most changed genes, in the source's order (500):
F2rl2, Ly6d, 1700125G22Rik, Ivl, Ppp1r42, Fam170b, Ch25h, Hmx2, Mageb18, Gm19461, Spmap2, Naip1, Cldn14, Tprg1, Lypd5, Impg1, Or12j5, Serpinb11, Tmem171, Plcxd3, Pcp4, Prss30, BC030500, I730028E13Rik, Lrrc25,
Ankar, Col10a1, Rfpl4b, Krt13, Dbpht2, Lhx3, Gm5150, Scarna2, Catsper4, Lypd4, Vsig1, Emx2, Klhl31, Spaca3, Sstr1, Col4a3, Trpm8, Zfp648, Raet1d, Pah, 3200001D21Rik, D230030E09Rik, Mir27b, Myoz1, Abra,
7530416G11Rik, Atp13a5, Prss34, 1700030A11Rik, Pcdha2, Or13p4, Rnf186, Tbxas1, Klk5, Trim12a, Ct47, 4921511C20Rik, Pcdh12, Or10d4b, Timd4, Clec4a1, Frem3, Fndc8, Ptprc, Nkx2-3, Gm20257, Snord11, 2310030A07Rik, Fcgr4, Tcf21,
Ros1, C730027H18Rik, Hsd17b6, Slc17a2, BB123696, Otp, Cpne6, Nrl, Mir1943, Hgd, 4931420L22Rik, Tmem204, Ttc39d, Aqp4, Siglec15, Dapl1, 1810024B03Rik, Adig, A930001A20Rik, C130026L21Rik, Cldn13, Il16, Trim30b, Tbc1d21, Gm10635,
Cldn18, Gm10439, Prss28, A3galt2, Rbp2, Grm8, Nkain2, 2210416O15Rik, Ofcc1, 1810034E14Rik, Rbp3, Slitrk6, Zdhhc19, Olig2, Adam30, Cckar, Gm14379, Serpinb7, Panx3, 1700101I11Rik, Htr1a, Or9s14, Itgad, Fbp1, Mogat1,
Gpr55, 4933439K11Rik, Atoh7, Epyc, Gm12238, Acot5, Adamts16, AW495222, Zfp366, Mcpt2, Gm4827, Vmn2r109, Vmn2r113, Trim10, Cd70, 4930474G06Rik, Tslp, Slc22a6, Gata3un, Gm13629, Mir670, 1700054M17Rik, Avp, Angpt4, Myoz2,
Slc46a2, 1700028D13Rik, Dlx5, Gimap5, 4930471M09Rik, Cd27, Pik3c2g, Gm10640, Vmn2r-ps54, Cd209f, Lyl1, Ccl17, Stac, Srpx, 1600025M17Rik, Pax3, Mab21l1, Syt8, Ms4a13, Sebox, Aanat, Slc38a11, S100a3, Gm13003, 1810012K16Rik,
Art4, Fev, Gm9054, Pkhd1l1, Or10ad1c, Krt85, Slc22a12, Defb29, Cym, Tas1r2, Capns2, Dynlrb2, Slc22a13, Srpk3, Ntm, Cbln2, Ctss, Rxfp3, Trim69, Gm19710, Ereg, Noto, Cd209d, 5430421F17Rik, Cmtm2b,
Dlk2, Mospd4, Cav2, 4930543E12Rik, Pla2g2f, AU021092, Lbx1, Prr16, Gm9926, 2810433D01Rik, 4930444F02Rik, 2900052N01Rik, Gpr12, Ces2e, Kcnj15, Krt15, 6720483E21Rik, Pinc, Cryba2, Ramp1, Tnfsf4, Tbx19, 4930467K11Rik, Elane, Trhde,
Dppa1, Csf2, Myh1, Ccdc42, Nlrp1b, Csf3, Krt40, Rgs6, Slc24a4, Serpina1b, Bdkrb1, 4930447K03Rik, Ctsr, A830009L08Rik, Gucy1b2, Gsdmc, 9030619P08Rik, Gm5477, 2310015D24Rik, Tssk1, Itgb2l, Guca1b, 1700067P10Rik, Pcdhb4, Arsi,
Scarna17, 9830166K06Rik, Ms4a7, E030013I19Rik, Fcna, Cstad, Wfdc3, P2ry14, Tigd4, Lce3b, A730020M07Rik, Lingo2, Pax5, Hemgn, Nr4a3, Cyp2j5, Slfnl1, 1700057H15Rik, Uts2, Gabrd, Ambn, Grm7, Plcz1, Galp, Klk1b24,
Pth2, Zg16, Gpr26, Cimap1a, Atp4b, Or8b35, Gm11149, Gsta2, Mir425, Fbxw13, Gm14635, 1700010D01Rik, Mir421, 5730416F02Rik, Ltb4r2, Tlx2, Tlr7, Hsd11b1, Alyreffm10, Sdr9c7, Gsx1, Ckm, Pou4f3, Il2rb, Cyp2f2,
Apol8, Chrne, Colec11, Csf1r, Aknad1, Dmbt1, Itgb2, B930059L03Rik, Myl3, Arpp21, Msln, Slc9a4, Capn8, Prss55, Pcdh20, 4933427E11Rik, 4833427F10Rik, Mageb3, Cct8l1, Smr3a, Trpv6, Hmx3, Irf7, Ces5a, Ctse,
2310069G16Rik, Tnfrsf11b, Spo11, Clec12a, Fsd2, Zscan4b, Dsg3, Apoc2, Fbp2, Khdc1b, Otos, Slc22a4, Krt26, Syt16, Bc1, G630093K05Rik, Mir9-2hg, Naip6, Rnase10, Il25, Gsdmc4, Krt82, Sbpl, Aif1, Tmem232,
Xdh, Pcdha7, Cplx4, A930007I19Rik, Strc, Gm5535, Lrrc69, Spink4, Il6, Ocm, Hoxa13, Slc6a12, Gprc5d, Saa4, Foxi2, Dkk4, Asb5, Cilp, Iqcf1, BC147527, Rtkn, Fbxo39, Htr4, Rgs5, Cpb1,
Aqp8, Fam124b, Akr1c21, S100a7a, Ctrc, Gabrg3, Vgll2, Or4d1, Gml, A630010A05Rik, Rrh, Hrct1, Clec4e, Mrgprb1, Rhox2a, P2ry10, Ankk1, Aldh1a1, Tnfrsf18, Fmo3, Cxcl11, Hoxb5, 1700013G24Rik, Akr1b7, Nrp1,
Grin2a, Egr3, Pglyrp2, Pdcd1lg2, Gm14015, Kcnd3, Igbp1b, Chrna3, Hepacam, Gcm1, Hoxc6, Nr2e1, Wnt10b, Gm19557, Ttc22, 2200002J24Rik, Gdpd4, Ucp1, Muc19, Pcdhb16, Tbx4, Astl, Cldn10, Slco2b1, Ccdc17,
Zscan4a, Matn4, 1700017J07Rik, Hoxa11, Clrn3, Gm6639, Nnmt, Hoxb8, S100a4, Fosl1, Krtdap, Txndc2, F13b, Brcc3dc, Ermap, Cdhr5, Rxfp2, Mia2, Duoxa2, Klhl34, Papln, Gm1995, 0610005C13Rik, Oxct2a, Sgca,
Robo4, Parail, Lmo1, Speer8-ps1, Tmt1a3, Kdr, Cav1, Npbwr1, Defb41, Prss40, Snord89, Myl1, Wnt10a, Fcrl6, Pldi, Gm5424, Pcdh15, Mir1930, 1700020G17Rik, Lyz2, Il5, Glra1, Mir324, Evi2a, Gm11426,
Kif2b, Tac4, Abca9, Pik3cg, Cdhr3, Ube2frt, Mir1938, 1700064M15Rik, Mir541, Akr1c19, Akr1c6, 1700016G22Rik, Prl8a9, Prl7d1, Ogn, Esm1, 4921509O07Rik, Kcnk16, E330034G19Rik, 4931406H21Rik, Msmb, Gm15217, Vmn2r89, Ang4, B020004C17Rik
